Organism: Homo sapiens
Source: CM4AI KOLF21J CRISPRi Gene Perturbation Atlas, Harmonizome

Up-regulated genes (302):
TNFRSF13B, BSDC1, SAMD5, SLC39A5, FAM240C, THEM5, PITX3, ROMO1, SCNN1G, CPHXL, LMBRD2, ACE2, CFAP206, IL2RA, SGCG, TSSK4, NR4A2, ERVK3-1, USH1G, ZNF664-RFLNA, ALAS2, OR14A16, FZD1, TOMM40L, PTMA,
RBM24, C1orf21, MYOM2, SP140, PTH2, REM2, NCOA2, SPDYE17, CD86, TGM4, ACOT12, TEX13C, ACP7, NBPF8, C11orf24, C16orf86, B4GALNT1, SIM1, DVL2, P2RY8, ABCC12, DRC1, AMN, PIWIL2, RASL10A,
WNT16, OPTC, DKK1, HDC, HIP1R, RUFY4, BIRC3, ACOX2, PDF, DLK1, MSMP, EPCIP, TBC1D3I, SEL1L2, GSDMC, RAG2, KCNK15, CSDC2, NPIPA3, ITIH6, KLK14, GPATCH2L, PIK3R4, GNA11, GJD3,
SCARA5, COX7B2, PVALEF, CTBS, HBZ, EIF2AK1, APOBR, SAMD15, LRFN5, NEDD9, AADACL4, ZNF493, HIGD1B, SMC5, CHRNA6, NXPH3, TIE1, CDKN2B, CD34, OR52E5, BCL3, PLAAT2, FAM169A, GPR50, PTN,
ALG10B, NDUFA9, CYTIP, CIMIP6, BLVRB, TMEM238L, APOL6, TIMM22, SLC27A4, CEP112, VWF, MAGEB17, SLC19A1, RAMP3, CPHXL2, OR56B2, ASB15, PDZRN4, MEIOB, PROZ, VSTM1, PNMA5, FAM187B, NOTCH2NLA, CPLX4,
C20orf144, ZNF285, DUSP9, AMH, OAS2, STMND1, EIF4E1B, SPTAN1, ITGAD, PODXL, GOLGA6L10, GALNTL5, CHTF8, CA13, PSTPIP1, FMO3, USP19, RIPK1, MXRA5, LKAAEAR1, STIMATE, SMIM26, EBF4, FZD9, HCFC2,
RNASE9, TDRD9, SSR4, CHRM1, SOX4, GREM1, OR9H1, PPEF2, WDR87, OR1A1, SDR42E2, MFN1, GARIN3, QTGAL, NDST1, AFP, SLC2A2, SPDYE16, OOSP1, WEE2, RIOX2, WNT3A, FAM9B, TUBA4B, NRIP2,
GPR20, UMOD, ZNF391, AKR7A3, MMP13, FMO1, TSSC4, AWAT1, PPDPFL, VN1R1, P2RY13, GNG5B, EP400, SPAM1, ARG1, COL11A1, COXFA4L2, CHRND, AKT3, MASP1, ACACB, ACOT6, ABCA8, DQX1, VAV1,
SCIMP, RASGRP3, VTCN1, TEKT5, TYW3, CD200R1L, ZNF367, SPINK14, B4GALNT2, MBTPS1, C11orf87, SPACA7, EBNA1BP2, DDX47, PLEKHG7, AGAP2, FBXL22, GLYATL3, GOLGA8H, ABI3BP, GOLGA6B, PIK3CD, SST, BEAN1, MYOD1,
APOO, DFFB, SPAG4, GLIPR1L2, HIPK4, CYP4Z1, LRRN4, TRIM58, CFC1, MYOC, KPNA7, ZSCAN22, ERICH5, ZNF98, PLA2G1B, ABCF1, CLCF1, PRR4, ABCD2, GPR149, CNTN6, TARM1, H2AC1, GP1BA, RSPH4A,
PTGDR, CAPN9, TMC8, H2AJ, RYR2, F2RL2, RNF17, ITIH2, ERBB3, ASIC5, ADRA2A, FBXL8, ODAD1, BCL2L10, DEFB108B, MTCP1, MAPK10, FAM163A, TMEM190, RPH3AL, GJB5, ICAM1, IFI35, MS4A4E, HAS1,
MALRD1, ARX, CHRNB2, NOXO1, OCA2, BIRC2, GPR21, KCNK4, ZNF317, SERPINB3, PPP1R1C, IGSF6, ZBTB6, HLA-DOB, EDAR, PRKAG3, CNOT6, OSCAR, CRB1, NMD3, REN, CLEC6A, RASGRF1, AKR1D1, GBP1,
FAM86B2, LOC124903317

Silenced gene: BRD8
